CPC009 VCAP 6H-vu0365118-1-10.0
Homo sapiens, Enrichr library LINCS L1000 Chem Pert

Set type: genes differentially expressed after treatment with a drug or compound
Resource: https://clue.io/

Up-regulated or higher (24):
APBB2 APMAP ARHGAP28 ATP2B1 AURKA CDC14B CPNE6 DBH DNPH1 DPY19L2P2 EDA EHMT1 ENPP1 FGA GAR1 GATA3 HLA-DRA HSPH1 KCNK10 KNOP1 MELK PRDX6 TAF7L TMEM230

Down-regulated or lower (21):
- CHMP3 (charged multivesicular body protein 3)
- RNMT (RNA guanine-7 methyltransferase)
- KEAP1 (kelch like ECH associated protein 1)
- CANX (calnexin)
- CLCA2 (chloride channel accessory 2)
- RB1 (RB transcriptional corepressor 1)
- TAF1A (TATA-box binding protein associated factor, RNA polymerase I subunit A)
- IRF5 (interferon regulatory factor 5)
- EHD1 (EH domain containing 1)
- RNF34 (ring finger protein 34)
- C5 (complement C5)
- CCND2 (cyclin D2)
- IFT81 (intraflagellar transport 81)
- DCAF11 (DDB1 and CUL4 associated factor 11)
- SGCB (sarcoglycan beta)
- RERGL (RERG like)
- BLOC1S1 (biogenesis of lysosomal organelles complex 1 subunit 1)
- KDM4C (lysine demethylase 4C)
- CPA2 (carboxypeptidase A2)
- TM4SF1 (transmembrane 4 L six family member 1)
- TCF12 (transcription factor 12)
